Gene set: Skin Ws1 Ifi6-Overexpression Irradiation GSE146527 1
Species: Homo sapiens
Database: Enrichr library RNAseq Automatic GEO Signatures Human
Study: GSE146527
Set type: genes differentially expressed between conditions of a GEO RNA-seq study

Up-regulated or higher (250):
PRXL2C, RP11-159D12.5, MORF4L1, GBP1, MT-ND2, AKT3, NAP1L1, DENND6A, GOLGA2, PTMA, TM9SF3, SS18, AP000769.1, DNAJC8, MT-ND4L, RPL21, ZNF786, CCDC68, SBNO1, CHD3, INHBA, WDR55, MEIS2, KIAA1586, MTHFD1,
HELLS, HCFC2, ZNF267, NUDT16, LRRFIP2, USP16, RP11-466H18.1, CDV3, ARHGAP18, EIF3A, ZNF611, RCN1, DDX21, DGKG, SYNJ2BP, UCHL5, CHCHD4, HNRNPR, HTRA4, GABPB1, PTP4A2, RBM26, SEM1, TAF15, RTF1,
PSG4, BMS1, ZMAT2, ADTRP, ZNF638, NCAPG, RPL38, MT-ATP8, KCNK2, USP33, SKA3, PSIP1, RP11-641D5.1, PMS2, SYNCRIP, DEK, SERBP1, ZNF84, CTD-3138B18.4, CFDP1, MIPOL1, MT-CO2, HNRNPU, SMC5, MT-ND5,
HMGB1, MTND1P23, MT-ND4, SEC63, DNM1P47, XRN2, HMGB3, RBM12, DDRGK1, RPL11, EXOSC9, GSTO2, NARS1, CPEB2, CCDC18, CDC27, FKBP3, HNRNPA3, DDX3X, NSA2, ZNF407, ZNF33A, CMPK1, SRSF5, ZNF239,
ACOT11, PRPF38A, GOLGB1, LUZP1, SBDS, PDCD4, KRCC1, MTATP6P1, ARHGEF25, USP8, ZNF175, WDR74, NUCKS1, ASPM, TMEM45A, CCT5, MT-ATP6, EIF2S3, WDR43, GLRX3, TTLL5, ANKRD11, MT-ND6, IFT54, HSP90B1,
CEP128, RPL23, TCP1, CWC22, MYO9A, TPRKB, RBM39, RABGGTB, HSPA5, HNRNPA2B1, EIF4B, GNAS, FUBP1, ITGA6, TOP1, ATXN3, ELAVL2, TCEAL9, NPIPB11, ZNF22, CALU, HSP90AB1, PDZD8, RBM17, SLK,
GOLIM4, UQCRB, MT-ND3, CCDC112, B4GALT4, CFAP97, CDK7, NUCLEOLIN, PNN, MT-CO1, SACK1A, PA2G4, HECW2, LUC7L3, TCERG1, HSPA9, PTCH2, ZC3H8, NAMPTP1, NAMPT, ZEB2, NCK1, HNRNPC, OPA1, PTX3,
CNBP, MT-CO3, PSMD7, PSMD1, LSM6, NKTR, SUB1, SNRPA1, HLA-DQA1, DNAJB6, TMEM263, SMC4, ZNF354B, TLK2, SAP18, ZNF441, ABHD5, AP3B2, NAA25, HMGN3, TXNRD1, SNRPF, CXCL1, RBM3, PHC1P1,
LLPH, LRCH1, HNRNPD, B3GLCT, NPM1, KIF5C, POLE3, SEPTIN7, OGFRL1, COL13A1, PNP, TAF1D, RAMACL, EIF2AK2, MT-CYB, CTNNAL1, EBNA1BP2, PTPN11, OLA1, MT-ND1, MBTD1, YBX1, HNRNPUL2, SMIM10, RPGR,
LYRM2, FAM228B, RBM33, MTIF2, GTF2A1, HNRNPDL, TRIM56, DESI1, METTL8, SSB, CHMP1B, KRR1, RPL5, PRDM5, HSPA4, ASTN2, DYNC1I2, CTC-487M23.8, GOLPH3, PTPN2, GGCT, RPS24, CEP57, TRMT10C, RNF182

Down-regulated or lower (250):
ABCA3, ABCB6, ACTR1B, ADIPOR2, AHNAK2, AK4, AKAP8L, AKR1A1, AKR1C1, AMBRA1, AMPD2, ANAPC2, AP1M1, ARHGAP20, ARHGEF10L, ARMC6, ASAP3, ATF3, ATP5F1A, ATP5F1E, ATP5MG, ATP7B, AUP1, B4GALT3, BCL2L11,
BDKRB2, BNIP3, BSG, BTD, C1D, C1orf198, C1RL, C3, C3orf49, CAPG, CD38, CDC25B, CDC42EP2, CDCP1, CELSR3, CEMIP, CFAP410, CIB1, CKB, CLCN7, CLDN15, CLIC2, CLN6, COG4, COMT,
COQ10A, COX16, COXFA4L3, CRAMP1, CRIPT, CRKL, CSTF1, CTBP1, CTH, CTNNBIP1, CYBC1, CYC1, DDR1, DDT, DDX39A, DDX56, DECR2, DHCR7, DOLPP1, DPF2, DPP9, DUSP14, EBPL, EEFSEC, EFTUD2,
EML6, ENO2, ESYT1, EXOC8, FADS2, FANCG, FBXL15, FCGRT, FER1L4, FITM2, FLYWCH1, FN1, FRMD8, FSCN1, FUNDC2, GET1, GLMP, GNS, GPI, GPRC5B, GPT2, GRB10, GRK2, GUCY1A2, H4C3,
HACL2, HCN3, HGH1, HPS1, HSD3B7, HSPA1B, HSPG2, IDH2, IER2, IFT43, IGFBP3, IGFBP6, IL1RN, IRF2BPL, ISG20, ISOC2, ITGA3, ITGA5, ITGB5, KDM4B, KDM6B, KIAA0319L, KIAA1549, KIAA2013, KRT80,
LAPTM4B, LRRC14, MAN2B1, MAP2K1, MAP3K10, MAP3K11, MAT2B, MCRS1, MEGF6, MEIS3, MGAT4B, MIEF2, MIGA2, MRPL55, MRPS24, MT1E, MT1F, MT1X, MTFR1, MTMR1, MYLIP, MYO18A, MZT2B, NAGK, NDOR1,
NDRG1, NECAP1, NECAP2, NELFB, NEURL4, NINL, NLRC5, NNAT, NOTCH1, NSDHL, NUTF2, NXF1, NXN, PDRG1, PIGO, PIP5K1C, PLAGL2, PLEKHO1, PLIN3, PLPP3, PLXND1, POLDIP2, POP7, PORCN, PPP1R12C,
PPP2R1A, PPP3CC, PPP4C, PRDX6, PSMA2, PTK7, PXMP4, QSOX1, RAI1, RAVER1, RHOF, RIC8A, RNF24, RNPEPL1, ROR2, RPS27L, RPS28, RPS5, RRAS, S100A16, SCAMP2, SCO2, SDF2L1, SEC23B, SEMA4C,
SEPSECS, SERPINE2, SGSM3, SH3RF2, SHISA5, SLC27A4, SLC35E2B, SLC50A1, SLC9A5, STRIP1, SURF1, SV2A, TACC3, TGFBR3, TGIF1, THAP11, THEM4, TIMP2, TMEM109, TMEM160, TMEM161A, TMEM184C, TMEM200A, TMEM222, TMEM25,
TMEM267, TMEM43, TNRC18, TNS3, TPBG, TRAPPC14, TRIM25, TSC22D1, TYW5, UBL7, UNKL, UPF1, VANGL1, VEGFA, VPS35L, WDR41, WDR54, WDR90, WWP2, XG, YIF1A, ZC3H12A, ZFTRAF1, ZNF517, ZNF747
